ITGAD
Homo sapiens, Harmonizome dataset LINCS L1000 CMAP CRISPR Knockout Consensus Signatures

integrin, alpha D.  (NCBI Entrez Gene Database, 3681)

Link: https://ncbi.nlm.nih.gov/gene/3681
Set type: gene perturbation
Association: gene-gene associations by differential expression of gene A following perturbation of gene B
Measurement: gene expression by L1000 assay

Increased expression (250):
SSBP2, WDR7, LTF, KYNU, RNF167, KRT7, DLK1, GSTA1, DPYD, SFRP1, PLIN3, IQGAP2, CSTA, LSP1, TMEM45A, PEG3, ZDHHC6, NTS, ITGAE, STXBP2, GABRP, GAPDH, NPTX2, PRKACB, TMEM158,
CTSC, COG7, CSRP3, S100A7, GUCY2C, RAD23B, CDC20, PBX1, CEP15, PDE2A, CALML5, SLC6A8, SLC5A6, MEN1, AKR1B10, NRGN, PITX1, IKZF1, OAZ1, FGG, PLAGL1, ACOX2, CD40, LGALS13, ARRB2,
HMGN5, MCOLN1, KMO, MSMO1, BEX4, SPART, BCL11A, PDZK1IP1, TMSB15A, CYBRD1, IRAK3, NBEA, ACP3, DAZAP2, HMMR, CARHSP1, TAGLN2, CCT4, UQCRC2, CHEK2, SNRPB, CXCL12, GLOD4, C1orf115, CITED2,
GARS1, AURKB, H1-10, NELL2, TRMT2B, S100A8, PLK1, BLVRB, CRYM, MUC5AC, DLST, CD52, CHGB, SPTSSA, ROBO1, HILPDA, MAL, RIPOR2, CLCA2, ITPR1, BSG, UGP2, HS2ST1, NDFIP1, PEG10,
DGKZ, CDKN2C, FABP7, ATP6V1D, CLMN, FPGT, CX3CL1, PDSS2, MYT1L, ALDH9A1, SKIC8, NDN, RNF130, CALR, KRT17, SEC13, ALB, SLPI, OPN3, MDH1, AP2M1, COPE, PRPF4, CD1D, TCEAL2,
ADGRE1, LIN28A, DHTKD1, IFT52, UQCRC1, KYAT3, CES1, ORC1, SNAP25, GINS4, SNCA, FBXO11, INSM1, HLA-DPA1, EPAS1, EIF3K, ARMCX1, COMMD10, DAP, SNX17, CD200, INA, KIF20A, VAPA, KLHDC3,
CLDN10, RPS9, SUSD4, RPA3, STMN2, TUBA1A, BEX3, CLGN, TMED3, BIRC5, MAT2B, SLC4A1, G6PD, TNFSF4, SELL, KIF15, MAGT1, LRIF1, AK4, PRPS2, LY75, ZBED8, PHACTR4, FCMR, FGB,
POLR2I, GPM6B, SLC7A7, HHEX, PRMT1, PPP3CB, PRIM1, ENPP2, EIF2S3, NAP1L2, SPRED2, ALCAM, SLC22A4, S100A9, LAPTM4B, CLIC2, CNOT8, RPL29, SV2A, KCNK3, CHGA, KRT81, ZNF226, DZIP1, AOX1,
SF3B5, NANOG, CXCL6, CAMK2N1, HCRT, TNFAIP8, GAA, COL4A5, PGK1, KRT5, AKR1A1, ARNT2, ALDOA, FECH, COQ2, PEA15, RPS5, TRIP13, FBN2, STEAP1, PACSIN2, CCNA2, CAPZB, COL4A6, QRSL1,
PAK1, PLCL2, GSTM3, SLC25A6, CCNI, NRN1, ANO3, PI3, ABHD10, PDP1, GPN1, OSTM1, TMEM38B, GCG, NREP, TBC1D15, DEPP1, PBX3, ADAT1, ASF1B, U2AF1, GEMIN2, SRD5A1, FOXG1, GDI2

Decreased expression (248):
ISG15, IFI27, IFI44L, IFI6, KANK1, MX1, S100A10, HSPB8, EIF1AY, ADIRF, COL5A2, IFIT1, PPARG, NFATC3, MET, RHOBTB3, DYNLL1, OAS1, INHBA, TFF3, EPHB2, HSPA1A, FABP4, NOTCH2NLA, JAG1,
PLAAT3, TJP2, DOCK9, TENT5A, KDM5D, IFITM1, SYNGR3, OAS3, TRIM22, PTK2, SIK1, RPS4Y1, SCD5, ELN, FILIP1L, PARP12, AREG, GDF15, ABHD2, AMOTL2, ZBTB20, IFIT3, EFNB2, IRF7, RNASE1,
STX3, CTSZ, TCN1, ZC3HAV1, ACSL5, TIMP3, SCD, COL14A1, AQP1, DDX3Y, G0S2, CXCL8, GPRC5A, APOD, DNM1L, AGT, DKFZP586I1420, ANXA3, SPON2, HERC6, RSAD2, AHNAK, SPON1, CCL4, LGR5,
GPX2, ARAP2, COL16A1, SGK1, STAT1, TRIM44, LAMC1, OSBPL3, MYOF, LAMB1, RGCC, COMP, CXCL14, TMEM41B, WSB1, MMP1, LIF, SFRP4, AEBP1, MID1, IRF9, TPSAB1, C3, TNFRSF10B, EMP1,
SLC20A1, AK1, SLC30A1, KBTBD11, MX2, LEF1, USP32P2, SYBU, TYROBP, ABCC4, LRP4, PGGHG, ATP9A, BMP2, XAF1, ABCA1, HTATIP2, KLK10, PCOLCE, HSPA2, NOTCH1, PHLDB1, ITGA6, ADGRF5, BGN,
TAOK3, LGR4, PXDC1, RND3, MFAP2, TPPP3, CCL2, PURA, ASXL2, CHD7, NR4A2, ARHGEF10, CFB, USP47, ECM1, SPRY2, RHBDF1, FOSB, TRIM8, FBLN2, ITM2C, MT1M, SERPINF1, KIAA0232, CEMIP,
TMEM176B, CDH17, SOX4, KIF5B, BIN1, AOC1, SERPINH1, FGFR3, HBEGF, SATB2, ZBTB16, SORBS1, DYNC1LI2, CTSK, MIR22HG, IER5, CD9, NINJ2, ANKRD11, DMTF1, CEACAM6, RIGI, EMP2, CRYAB, ADIPOQ,
TYMS, LSM5, PLXNA1, UBE2L6, ANKS1A, COL5A1, KLK6, PTPRD, LRP8, PLIN1, LRRC15, C4BPA, TAP1, FN1, SPINK4, CDH11, PIK3C2B, RHBDF2, AKAP9, CAPRIN2, CLIC5, HERC5, WIPI1, SLC35D1, LCP1,
MYO1B, RUNX1, IFI44, PLPP1, EPS8L2, CRISPLD2, CUX1, SPINK1, ITIH5, PTCH1, LIPC, ID4, CCN2, ECM2, MBL2, AGR2, FNDC3B, RAPGEF2, PCCA, GAB2, PHIP, ZNF195, FZD5, DAAM1, PFDN4,
SPAG9, MED13, LTBP1, ASNS, CTSD, KRT20, HMGB3, RNF43, GAREM1, DDX60, C1QTNF3, RNASET2, BCAS1, ALOX5, TNFAIP6, NOTCH2, NAV2, SLCO1B3, AHR, AKR1C2, FCER1G, SEMA5A, LONP2
